ZNF253 SIRNA MCF7 HUMAN GSE79586 RNASEQ DOWN
Homo sapiens, ChEA3 benchmark signatures

Content: genes that go down after a single transcription factor is knocked out, knocked down or overexpressed (GEO study)

Genes (423):
RAD23B LMNB1 CANX ENTPD6 PARP9 COX6C PPIB HMGN2 ZWINT TUBB2A RPL18 PARD6B EIF4A1 SCAMP2 MT-CO3 TBC1D9 H1-10 HMGB1 LY6E MAN1B1 TMOD3 TMEM64 HNRNPK ALDOA ACTG1
TRAM1 FAU HELZ2 CA12 HSPA1A DDOST NUCLEOLIN STIP1 CALR PCBP2 VMP1 EIF5 PFN1 FKBP4 PSMA4 MAPRE1 CLDN4 TOMM40 ADRM1 MTHFD1 IFI6 SLC3A2 TRIM28 PDIA3 SMARCD2
GRN SPTSSA PSMA3 KPNA2 LSR B2M SLC25A39 SRSF1 DTX3L MT-CYB MT-CO2 PDIA4 LGALS3BP NRBP1 KIF1C WDR1 HSPA5 TK1 S100A10 OAS3 RANGAP1 S100A9 PPIA KPNB1 MYL12A
VAMP8 ACTN4 EIF1 SHISA5 SKA2 ILF2 UBC CTSD TMEM132A PRC1 EIF4G1 OAS1 PLXND1 ABCD1 GIPC1 HNRNPD CCT8 MORF4L2 TPD52L2 CDC20 CNBP PRMT1 LMNA AP2M1 IFIT1
PSMD6 PTP4A1 SYNGR2 NFE2L1 EIF5A TAPBP SEC11A HSPB1 SMC1A SF3B2 ECE1 ISG15 PSMC5 PTGES3 PLK1 CD9 NCAPG2 PTMS TLK2 SNRPB SEC61A1 HSPA9 XRCC6 DCPH1 DDX3X
PFKL IFITM3 EPHB4 PRPF6 TUBA1B TMSB10 ANKRD50 MT-ATP6 FOXM1 MAF1 SPTSSB CHMP1A NUP210 PSMA6 CLU EIF3CL CALM3 COPE INSIG1 OS9 SLC7A5 RAD21 CALM2 MYBL2 HNRNPAB
STMN1 PRDX5 MBOAT7 GDI2 SREBF1 REEP5 LLGL2 RPL8 MCM6 MT-ND5 MYL12B STAT1 CCND1 HYOU1 NUCB1 PARP12 PPIF NECTIN2 STARD10 UBE2S APH1A MCM3 EPHA4 JUP FEN1
LAP3 DAZAP2 IFITM1 PPP2R1A CD59 NEU1 ARL6IP1 ATP6AP1 BCAP31 HNRNPC TM9SF1 SDHA PSME1 PHB1 RAB1B EZR EIF3B DNAJB1 PSMD4 TMED3 GNB2 HNRNPU ITGA3 ABCA12 YWHAB
JPT1 CDC25B TMED9 ABCG2 XRCC5 HSPA1B ACTN1 ERMP1 IFI27 MT-ND4 HSP90B1 MKI67 UBB HINT1 RMRP PIEZO1 YWHAZ ANXA2 CLDN7 HSP90AB1 EDF1 MCM4 RHOB PARP14 COX8A
TMEM106C HSBP1 MYH7B MYL6 IDH2 SLC5A6 SAMD9 HSPA8 SUPT16H TSPO CENPB IFIT5 FLNA ECHS1 ERH PPP1CA LMAN2 DDR1 XBP1P1 PRSS8 S100A11 ARHGDIA RPS15 MT-ND6 MESD
KIF11 CD63 FTH1 TRIM25 ARF3 NPM1 CRIP2 IRF9 FKBP8 SLC39A6 RPL41 PUF60 CLDN3 PSMD2 PRKAR1A ADAR AHSA1 HLA-A PARP10 G6PD CLPTM1L PTPRA MTCH1 COX6A1 PCLAF
NELFCD AKT1 KIF23 PSMD12 MAZ HLA-C RPS6KB1 MORF4L1 HSPD1 ZNFX1 CCT5 TMBIM6 NOMO2 DHCR7 TAGLN2 TXNRD1 UBE2D3 ATP5F1B NHERF1 TECR SQLE SOD1 TMPO HNRNPA3 IFIH1
RAN OGFR GUK1 AGRN RRM2 ATP6V0B BST2 PDIA6 PPDPF ERGIC3 SUMO3 TMSB4X PCNA DNAJA1 HSPB8 TUBA1C SPINT2 H2AX CLIC1 PGD ACTB SAE1 HSP90AA1 HERC6 MRPL36
BASP1 HMGN1 EEF1A2 SRSF3 PRELID1 PSME2 LSM14B CCT2 SP110 H2AJ CCT3 SULF2 SFPQ UBE2V1 CHPF PCBP1 CDCA5 ST14 TUBB4B EEF1D LYPD3 OAZ1 HNRNPA2B1 SQSTM1 GRINA
EMP2 PTMA TPT1 CD276 CFL1 TFF1 RPS19 CAPNS1 PGAM4 HNRNPF HDGF ANLN IRAK1 ANP32B CCNB1 ENO1 H3-3B MT-ND2 APP PPM1D GPD2 PKM CSE1L FUS STOM
KCNK2 DYNC2I2 PLSCR1 RCC2 P4HB TRIM37 RPN1 SRSF2 FADS1 TPM3 KDELR1 BANF1 ASF1B TPX2 HMGB2 FANCI CYC1 POLR2A H1-0 ATXN7L3B RIGI BSG ARF1 SERPINH1 PSMC3
GNAS TRMT112 DDX60 TPI1 SLC25A5 SERF2 H2AZ1 SSR4 ATP2A3 ATP2A2 ATAD2 MCM7 RAP2C FZR1 CCT7 DHFR FAM234B CYBA SLC2A4RG NDUFA13 SAMHD1 PSMB4 KRT8
